Set: Larotrectinib sulfate_HS-578T
Species: Homo sapiens
Database: Harmonizome dataset Tahoe Therapeutics Tahoe 100M Perturbation Atlas
Description: Larotrectinib sulfate perturbation in HS-578T cell line (Tahoe Therapeutics)
Set type: drug perturbation
Association: gene-drug perturbation associations by differential expression of gene following drug perturbation
Measurement: gene expression by RNA-seq

Increased expression (100):
FN1 COL6A3 TRIO SPOCK1 NAV2 NKAIN3 MYH9 FNDC3B ITGA2 EXT1 COL5A1 CDH13 JARID2 HIVEP2 AHNAK FMNL2 SOD2 SPTBN1 MACF1 PTK2 ATP13A3 ST3GAL1 KLF7 KCNMA1 LPP
SMAD3 BHLHE40 DPYD GRB10 ZBTB20 COL7A1 DOCK5 MTSS1 RND3 PDE10A NAV1 NPM1 RASA2 PPP1R15A HSPA8 ELL2 SHB FNIP1 PLEC CAMTA1 LHFPL2 VCAN PALM2AKAP2 RIGI FLNA
DST STAT1 SUPT3H SEMA5A PARP14 ERRFI1 APP RAI14 NRIP1 RUNX1 PLOD2 FBXL7 NALF1 ASAP1 IMMP2L PRELID2 HNRNPA1 MSI2 ATXN1 HMGA2 FBXO32 COL6A1 ADAM19 WWTR1 AMPD3
JAK1 ABCA1 MICAL2 AKT3 DCBLD2 INHBA PLSCR1 COL3A1 ZBTB38 DIP2C KDM3A PICALM TTC28 ANO6 SLC22A23 BACE2 COL4A2 KDM7A SLC5A3 HDAC9 COL4A1 DENND5A EPHB1 VCL TNKS

Decreased expression (100):
- GAPDH (glyceraldehyde-3-phosphate dehydrogenase)
- SPARC (secreted protein acidic and cysteine rich)
- MT2A (metallothionein 2A)
- IGFBP3 (insulin like growth factor binding protein 3)
- NDRG1 (N-myc downstream regulated 1)
- TMSB10 (thymosin beta 10)
- HSP90B1 (heat shock protein 90 beta family member 1)
- COL1A1 (collagen type I alpha 1 chain)
- VIM (vimentin)
- FTL (ferritin light chain)
- SERPINE1 (serpin family E member 1)
- HSPA5 (heat shock protein family A (Hsp70) member 5)
- COL1A2 (collagen type I alpha 2 chain)
- PABPC1 (poly(A) binding protein cytoplasmic 1)
- LGALS1 (galectin 1)
- ENO1 (enolase 1)
- PTMA (prothymosin alpha)
- P4HB (prolyl 4-hydroxylase subunit beta)
- RPS8 (ribosomal protein S8)
- RPS6 (ribosomal protein S6)
- RPL35A (ribosomal protein L35a)
- CYB5R3 (cytochrome b5 reductase 3)
- B2M (beta-2-microglobulin)
- LDHA (lactate dehydrogenase A)
- PDIA3 (protein disulfide isomerase family A member 3)
- HSP90AA1 (heat shock protein 90 alpha family class A member 1)
- S100A9 (S100 calcium binding protein A9)
- PFN1 (profilin 1)
- RPS19 (ribosomal protein S19)
- EIF1 (eukaryotic translation initiation factor 1)
- MARCKS (myristoylated alanine rich protein kinase C substrate)
- PKM (pyruvate kinase M1/2)
- IER3 (immediate early response 3)
- MT1X (metallothionein 1X)
- FTH1 (ferritin heavy chain 1)
- HLA-B (major histocompatibility complex, class I, B)
- LOX (lysyl oxidase)
- RPL8 (ribosomal protein L8)
- CALU (calumenin)
- TPM4 (tropomyosin 4)
- S100A10 (S100 calcium binding protein A10)
- RPL28 (ribosomal protein L28)
- TGFBI (transforming growth factor beta induced)
- TIMP1 (TIMP metallopeptidase inhibitor 1)
- CALR (calreticulin)
- UQCRB (ubiquinol-cytochrome c reductase binding protein)
- RPLP1 (ribosomal protein lateral stalk subunit P1)
- VDAC1 (voltage dependent anion channel 1)
- ACTG1 (actin gamma 1)
- CALM1 (calmodulin 1)
- HLA-A (major histocompatibility complex, class I, A)
- LMAN1 (lectin, mannose binding 1)
- SH3BGRL3 (SH3 domain binding glutamate rich protein like 3)
- MAP1B (microtubule associated protein 1B)
- TPI1 (triosephosphate isomerase 1)
- LOC112694756 (uncharaterized LOC112694756)
- RPLP2 (ribosomal protein lateral stalk subunit P2)
- RPL12 (ribosomal protein L12)
- TIMP3 (TIMP metallopeptidase inhibitor 3)
- IFITM3 (interferon induced transmembrane protein 3)
- YBX1 (Y-box binding protein 1)
- RPLP0 (ribosomal protein lateral stalk subunit P0)
- RPL19 (ribosomal protein L19)
- RPS13 (ribosomal protein S13)
- ITGB1 (integrin subunit beta 1)
- RPS14 (ribosomal protein S14)
- RPL36 (ribosomal protein L36)
- EGR1 (early growth response 1)
- POTEF (POTE ankyrin domain family member F)
- RPL23 (ribosomal protein L23)
- MAP1LC3B (microtubule associated protein 1 light chain 3 beta)
- ALCAM (activated leukocyte cell adhesion molecule)
- TMEM158 (transmembrane protein 158)
- RPS11 (ribosomal protein S11)
- PSMA7 (proteasome 20S subunit alpha 7)
- UBC (ubiquitin C)
- RPS5 (ribosomal protein S5)
- S100A6 (S100 calcium binding protein A6)
- PHLDA1 (pleckstrin homology like domain family A member 1)
- GNAS (GNAS complex locus)
- EEF2 (eukaryotic translation elongation factor 2)
- RPL37A (ribosomal protein L37a)
- BSG (basigin (Ok blood group))
- RPS16 (ribosomal protein S16)
- P4HA1 (prolyl 4-hydroxylase subunit alpha 1)
- RPL30 (ribosomal protein L30)
- RPL11 (ribosomal protein L11)
- RPS15 (ribosomal protein S15)
- OAZ1 (ornithine decarboxylase antizyme 1)
- RTN4 (reticulon 4)
- CAV1 (caveolin 1)
- PDIA6 (protein disulfide isomerase family A member 6)
- RPL34 (ribosomal protein L34)
- HILPDA (hypoxia inducible lipid droplet associated)
- HMGA1 (high mobility group AT-hook 1)
- RPS25 (ribosomal protein S25)
- HERPUD1 (homocysteine inducible ER protein with ubiquitin like domain 1)
- RPL31 (ribosomal protein L31)
- HSPA9 (heat shock protein family A (Hsp70) member 9)
- TAGLN2 (transgelin 2)
